BB-39-DQ95_1uM
Homo sapiens, Harmonizome dataset NIBR DRUG-seq U2OS MoA Box Gene Expression Profiles

Dose=1uM, 5-methyl-3,6-diphenylisoxazolo[4,5-c]pyridin-4(5H)-one, mgluR7 Antagonists targeting GRM7 (Novartis, 4250909)

Link: https://pubchem.ncbi.nlm.nih.gov/compound/4250909
Set type: drug perturbation
Association: gene-drug perturbation associations by differential expression of gene following drug perturbation
Measurement: gene expression by RNA-seq

Increased expression (7):
MYL6, MYL2, MRPL52, RPL37, RPS16, MTHFD1, DAD1

Decreased expression (5):
TAF1D, ABL2, CHML, FAM177A1, PRIM2
